# SIRPA

Organism: Homo sapiens
Source: Harmonizome dataset LINCS L1000 CMAP CRISPR Knockout Consensus Signatures
Set type: gene perturbation
Association: gene-gene associations by differential expression of gene A following perturbation of gene B
Measurement: gene expression by L1000 assay

signal-regulatory protein alpha. The protein encoded by this gene is a member of the signal-regulatory-protein (SIRP) family, and also belongs to the immunoglobulin superfamily. SIRP family members are receptor-type transmembrane glycoproteins known to be involved in the negative regulation of receptor tyrosine kinase-coupled signaling processes. This protein can be phosphorylated by tyrosine kinases. The phospho-tyrosine residues of this PTP have been shown to recruit SH2 domain containing tyrosine phosphatases (PTP), and serve as substrates of PTPs. This protein was found to participate in signal transduction mediated by various growth factor receptors. CD47 has been demonstrated to be a ligand for this receptor protein. This gene and its product share very high similarity with several other members of the SIRP family. These related genes are located in close proximity to each other on chromosome 20p13. Multiple alternatively spliced transcript variants have been determined for this gene. [provided by RefSeq, Jul 2008] (NCBI Entrez Gene Database, 140885)

Increased expression (250):
GAPDH, CA2, HBB, BIRC3, AK4, IFI44, SLPI, LYPLA1, MRPL19, ARG1, DNAJA3, SKIC8, TNIP1, RPA3, IFIT1, MYO1C, MBD1, TNNT1, TYRP1, IFI6, EVI2A, AMDHD2, MAL, IFI44L, IFI27,
ASH2L, RTP4, CD59, PI3, ATF3, ANO10, ARID4A, ATP6V1H, PEX2, SKP1, BTG3, PSMA6, HAL, TMEM14A, PHLDA1, NSG1, THY1, KIFAP3, AKIP1, SYNGR3, TMEM38B, PAK1, ARPC5, SAMSN1, ATG5,
SST, MAGT1, GABARAPL2, GCA, ISG15, NAT1, SLN, CD9, UBE2E3, PSMD10, OAS2, S100A9, EGR3, S100A2, IFIH1, MRPL17, PECR, THBS1, TMEM50B, MYBPC1, MAD2L1, IL10RB, RPL39L, DMAC2L, KRT1,
CCK, HAX1, IFI35, LSM1, S100A7, TSPAN6, IFIT3, FGFR1, COPS4, RCN2, CALML5, RAB11FIP1, VAMP5, GSTO1, TRIM5, SELENOW, NSL1, PRDX4, F2RL1, GSTP1, PPID, ALCAM, FOXG1, APOBEC3G, ID3,
C11orf58, PSPH, MDK, CLNS1A, CD86, DCK, NDUFB5, FGGY, TMEM14B, ZNF200, VCAM1, CCNA2, HERC5, CLDND1, PRSS21, ARPP19, CCL20, COMMD8, DAZAP2, CST7, ELP3, HSPA8, POLE2, SDF2, MED7,
BCAT1, GJA1, PSMB8, GLO1, C1orf54, SPINK5, RBM3, ENO1, PGK1, FKBP14, GPR65, ATOX1, APOBEC3B, PAH, PLP1, PEA15, PSMA1, COX7A2L, GPR137B, MRS2, RPS5, ENPP4, NQO1, IL1R2, GUCY2C,
TRIM21, HIGD1A, CASP4, GEMIN2, TPM4, OASL, OXSM, TP53TG1, TXNDC9, ASF1A, BST2, CCND2, DEFB1, ATP5MC3, MAT2B, ERGIC2, CCNE2, OAS1, MUC5B, RCAN1, CEL, POLB, HIKESHI, GRAMD1C, COX7A2,
CLEC2D, GOLGA7, BANK1, NEK7, MNAT1, GEMIN6, LRRC17, BMAL2, PRPS2, DCTPP1, ALOX5AP, ENTPD1, SLC1A1, TCEA1, ABI2, HAUS4, CCNB1IP1, MED28, PLGRKT, KCNE4, DYNLT1, MMP9, CASP8, GUK1, TNFSF4,
GALNT1, LAPTM4B, ISG20, NUP37, NUDT2, UQCRC2, TOX, MRPS16, WNT5A, PENK, BDH2, SLC22A4, AK5, CHMP5, GDI2, TSNAX, CETN2, MREG, ACP6, ALDH3B2, MSMO1, APEX1, MED6, ANXA3, ZNF267,
LYPD1, PRKCH, NFATC3, UGCG, NIP7, SPTSSA, TREM1, PCTP, PHTF2, DIRAS3, TSLIG2, ZNHIT3, COLEC11, EREG, RFC2, POPDC3, MLF1, TRAF1, WIF1, COMMD10, CRADD, FADD, RRP8, CCT4, SLFN12

Decreased expression (249):
GNAS MAP7 TFF1 TFPI2 PROM1 PCDH9 MYH11 ALDH1A1 NID2 LAMB1 PMP22 COL6A2 KANK1 BASP1 DCN LUM KRT19 TPSAB1 GNA11 HLA-DQA1 GOLGA8H FASN ADH1B TGFBR3 CYBA
GOLGA8A CDH3 SNRNP70 CTBP2 ARHGAP29 STC1 GNG11 TMEM158 OLFM4 PCP4 HSPA1A RBPMS ADGRF5 KCND3 MXRA5 RABEP2 SORBS1 MGP USP7 PLAAT3 PLXNC1 GREM1 EML3 MMP1 RGS5
AEBP1 MGLL NCAM1 TCN1 REEP1 FMO2 G0S2 APOD SLC24A3 PHACTR2 FNDC3B ASPN MKNK2 CUX1 SFRP1 EFHD2 TENT5A SYNE1 TGM2 VTCN1 ADAMTS1 SRPX FHL1 REG1A RARRES1
SERPINF1 GAS1 TLE5 GPX3 TLN1 POSTN BRD2 SPOCK1 SIDT2 KCNJ16 MBL2 UBE2S INSR DYNLL1 TLE2 LYZ SNX1 ZBTB20 COL15A1 OGDH TGFBI ANGPTL2 CHGB IGF2R LTBP2
PEG10 COL9A3 AOC3 RTN1 NAPA TCF7L1 CHRDL1 ABCA8 ARID1A DGKZ SPON2 MAN1C1 NR2F1 IGFBP6 IRS2 FABP4 DPP4 KIAA0930 CES1 DDAH1 TXLNA PLXNB2 ELAC2 GRK5 ADCY1
PLCB4 HSD17B6 PLIN1 ZZEF1 AGR2 REG3A ARHGEF40 CDC34 CFD AGAP1 PNMA8A TSPO ACADVL ID1 OSBPL10 U2AF2 PTCH1 SETBP1 JMJD1C VAV3 MACF1 XYLT1 SRRT PNISR KRT18
NR2F2 EPB41L3 PTGIS ZIC1 TBC1D9B AZGP1 NOTCH2NLA SCD5 SLCO4A1 SVIL RPRD2 TPCN1 DUOX2 SOX11 PLXND1 PAM COL1A1 VLDLR LXN PDE8B PROS1 ZEB1 ABL1 BAZ2B SAMD4A
POLR2D MAP2K2 ADGRG6 HIP1R RHOBTB3 G6PD PPP1R1A MYO5C PTGER4 LIMCH1 SPATA20 CRHBP PPP1R15A TIMP3 SMARCC2 TGFB1I1 SLC38A1 LGR5 SMAD7 STK26 TRIO PAN2 INSM1 GALNT2 ZBTB38
MED13 RERE LIPG HNRNPA2B1 PIEZO1 MAOA RABAC1 APBA2 ARMCX1 HIRA MCOLN1 SUN2 ZHX2 PTGDS DNMT1 CITED1 MFAP5 AKAP12 RAP1GAP BAZ2A ARHGEF7 PLCL2 ADCY9 RRBP1 MLXIP
TTC39A PTBP1 TIMM22 LYN ELF5 KCNN2 MPPED2 SMTN TENT5C FAM50A KCNJ2 KANK2 DMTF1 EIF6 ABCC5 GSE1 RASA4 PBX1 GATA2 NBPF10 PDGFRA HNRNPM ASS1 ACSL1

Link: https://ncbi.nlm.nih.gov/gene/140885
